# Osimertinib (mesylate)_A-172

Organism: Homo sapiens
Source: Harmonizome dataset Tahoe Therapeutics Tahoe 100M Perturbation Atlas
Set type: drug perturbation
Association: gene-drug perturbation associations by differential expression of gene following drug perturbation
Measurement: gene expression by RNA-seq

Osimertinib (mesylate) perturbation in A-172 cell line (Tahoe Therapeutics)

Increased expression (100):
- FTH1 (ferritin heavy chain 1)
- KCNMA1 (potassium calcium-activated channel subfamily M alpha 1)
- SPTBN1 (spectrin beta, non-erythrocytic 1)
- HSPA5 (heat shock protein family A (Hsp70) member 5)
- BHLHE40 (basic helix-loop-helix family member e40)
- SQSTM1 (sequestosome 1)
- ABCA1 (ATP binding cassette subfamily A member 1)
- ZFP36L1 (ZFP36 like 1 zinc finger CCCH-type)
- OGA (O-GlcNAcase)
- ADM (adrenomedullin)
- MYH9 (myosin heavy chain 9)
- KDM3A (lysine demethylase 3A)
- GOLGA4 (golgin A4)
- FBN1 (fibrillin 1)
- RHOBTB3 (Rho related BTB domain containing 3)
- SFTPA2 (surfactant protein A2)
- BNIP3L (BCL2 interacting protein 3 like)
- MXI1 (MAX interactor 1, dimerization protein)
- DDIT4 (DNA damage inducible transcript 4)
- P4HA1 (prolyl 4-hydroxylase subunit alpha 1)
- CYLD (CYLD lysine 63 deubiquitinase)
- SERPINE2 (serpin family E member 2)
- AHNAK2 (AHNAK nucleoprotein 2)
- WDFY1 (WD repeat and FYVE domain containing 1)
- SOD2 (superoxide dismutase 2)
- XPO1 (exportin 1)
- ARHGEF10 (Rho guanine nucleotide exchange factor 10)
- APP (amyloid beta precursor protein)
- HSP90AB1 (heat shock protein 90 alpha family class B member 1)
- HIVEP2 (HIVEP zinc finger 2)
- EGLN1 (egl-9 family hypoxia inducible factor 1)
- HELZ (helicase with zinc finger)
- ARRDC3 (arrestin domain containing 3)
- CTSB (cathepsin B)
- NAMPT (nicotinamide phosphoribosyltransferase)
- RND3 (Rho family GTPase 3)
- CD109 (CD109 molecule)
- CANX (calnexin)
- PTMA (prothymosin alpha)
- FMNL2 (formin like 2)
- TRIO (trio Rho guanine nucleotide exchange factor)
- PPP1R15A (protein phosphatase 1 regulatory subunit 15A)
- OPTN (optineurin)
- TNFRSF10B (TNF receptor superfamily member 10b)
- NFE2L1 (NFE2 like bZIP transcription factor 1)
- TNIP1 (TNFAIP3 interacting protein 1)
- MDM2 (MDM2 proto-oncogene)
- AMPD3 (adenosine monophosphate deaminase 3)
- ZEB1 (zinc finger E-box binding homeobox 1)
- EEF2 (eukaryotic translation elongation factor 2)
- NPM1 (nucleophosmin 1)
- ARL15 (ARF like GTPase 15)
- TMSB4X (thymosin beta 4 X-linked)
- MIMS1 (mitochondrial inner membrane structural 1)
- WSB1 (WD repeat and SOCS box containing 1)
- SMG1 (SMG1 nonsense mediated mRNA decay associated PI3K related kinase)
- AKT3 (AKT serine/threonine kinase 3)
- SRRM2 (serine/arginine repetitive matrix 2)
- CNNM2 (cyclin and CBS domain divalent metal cation transport mediator 2)
- NT5C2 (5'-nucleotidase, cytosolic II)
- IGFN1 (immunoglobulin like and fibronectin type III domain containing 1)
- MMAB (metabolism of cobalamin associated B)
- ATP13A3 (ATPase 13A3)
- INSIG2 (insulin induced gene 2)
- YWHAQ (tyrosine 3-monooxygenase/tryptophan 5-monooxygenase activation protein theta)
- DTNA (dystrobrevin alpha)
- HILPDA (hypoxia inducible lipid droplet associated)
- PJA2 (praja ring finger ubiquitin ligase 2)
- ETS1 (ETS proto-oncogene 1, transcription factor)
- MLLT10 (MLLT10 histone lysine methyltransferase DOT1L cofactor)
- MBNL2 (muscleblind like splicing regulator 2)
- RNMT (RNA guanine-7 methyltransferase)
- DENND5A (DENN domain containing 5A)
- FGFR1 (fibroblast growth factor receptor 1)
- CCSAP (centriole, cilia and spindle associated protein)
- NAV2 (neuron navigator 2)
- FHIP1A (FHF complex subunit HOOK interacting protein 1A)
- HNRNPDL (heterogeneous nuclear ribonucleoprotein D like)
- ANKRD33B (ankyrin repeat domain 33B)
- EIF2AK3 (eukaryotic translation initiation factor 2 alpha kinase 3)
- RPS2 (ribosomal protein S2)
- AUTS2 (activator of transcription and developmental regulator AUTS2)
- CTBP2 (C-terminal binding protein 2)
- TRPM7 (transient receptor potential cation channel subfamily M member 7)
- TOP2B (DNA topoisomerase II beta)
- UBC (ubiquitin C)
- FAM107B (family with sequence similarity 107 member B)
- ABI1 (abl interactor 1)
- RYBP (RING1 and YY1 binding protein)
- HMGB2 (high mobility group box 2)
- WTAP (WT1 associated protein)
- LUC7L3 (LUC7 like 3 pre-mRNA splicing factor)
- ANKRD36 (ankyrin repeat domain 36)
- PCGF5 (polycomb group ring finger 5)
- SKIC3 (SKI3 subunit of superkiller complex)
- NUP58 (nucleoporin 58)
- YWHAG (tyrosine 3-monooxygenase/tryptophan 5-monooxygenase activation protein gamma)
- CLU (clusterin)
- PPME1 (protein phosphatase methylesterase 1)
- RPS3 (ribosomal protein S3)

Decreased expression (100):
- GAPDH (glyceraldehyde-3-phosphate dehydrogenase)
- VIM (vimentin)
- TMSB10 (thymosin beta 10)
- DCBLD2 (discoidin, CUB and LCCL domain containing 2)
- NAV1 (neuron navigator 1)
- PLAT (plasminogen activator, tissue type)
- ADAMTS6 (ADAM metallopeptidase with thrombospondin type 1 motif 6)
- PODXL (podocalyxin like)
- MAP1B (microtubule associated protein 1B)
- SPARC (secreted protein acidic and cysteine rich)
- S100A10 (S100 calcium binding protein A10)
- KCNQ5 (potassium voltage-gated channel subfamily Q member 5)
- MT2A (metallothionein 2A)
- POTEF (POTE ankyrin domain family member F)
- FN1 (fibronectin 1)
- CDH13 (cadherin 13)
- CACNA2D3 (calcium voltage-gated channel auxiliary subunit alpha2delta 3)
- SUCNR1 (succinate receptor 1)
- HLA-B (major histocompatibility complex, class I, B)
- LOX (lysyl oxidase)
- RSAD2 (radical S-adenosyl methionine domain containing 2)
- MX2 (MX dynamin like GTPase 2)
- TFPI (tissue factor pathway inhibitor)
- PRSS23 (serine protease 23)
- TAGLN2 (transgelin 2)
- IGFBP3 (insulin like growth factor binding protein 3)
- SAMD9 (sterile alpha motif domain containing 9)
- CD44 (CD44 molecule (IN blood group))
- COL5A1 (collagen type V alpha 1 chain)
- ZC3HAV1 (zinc finger CCCH-type containing, antiviral 1)
- CD99 (CD99 molecule (Xg blood group))
- DIRAS3 (DIRAS family GTPase 3)
- EFNA5 (ephrin A5)
- ABI3BP (ABI family member 3 binding protein)
- LMNA (lamin A/C)
- RIGI (RNA sensor RIG-I)
- HIVEP3 (HIVEP zinc finger 3)
- NDRG1 (N-myc downstream regulated 1)
- GLIS3 (GLIS family zinc finger 3)
- ITGA2 (integrin subunit alpha 2)
- CUX1 (cut like homeobox 1)
- COL8A1 (collagen type VIII alpha 1 chain)
- S100A6 (S100 calcium binding protein A6)
- HLA-C (major histocompatibility complex, class I, C)
- TIMP2 (TIMP metallopeptidase inhibitor 2)
- ASPH (aspartate beta-hydroxylase)
- DKK1 (dickkopf Wnt signaling pathway inhibitor 1)
- ZBTB20 (zinc finger and BTB domain containing 20)
- LOC112694756 (uncharaterized LOC112694756)
- PTPN14 (protein tyrosine phosphatase non-receptor type 14)
- IFIT3 (interferon induced protein with tetratricopeptide repeats 3)
- ACTG1 (actin gamma 1)
- SLC38A1 (solute carrier family 38 member 1)
- SH3KBP1 (SH3 domain containing kinase binding protein 1)
- IFITM1 (interferon induced transmembrane protein 1)
- SIPA1L3 (signal induced proliferation associated 1 like 3)
- PARP14 (poly(ADP-ribose) polymerase family member 14)
- IFIT2 (interferon induced protein with tetratricopeptide repeats 2)
- RNF213 (ring finger protein 213)
- LRRFIP1 (LRR binding FLII interacting protein 1)
- ITGA3 (integrin subunit alpha 3)
- LRRC17 (leucine rich repeat containing 17)
- PKM (pyruvate kinase M1/2)
- PDE4D (phosphodiesterase 4D)
- MT1X (metallothionein 1X)
- PFN1 (profilin 1)
- SPDL1 (spindle apparatus coiled-coil protein 1)
- ISG15 (ISG15 ubiquitin like modifier)
- RTN4 (reticulon 4)
- RPS6KA2 (ribosomal protein S6 kinase A2)
- BMPR2 (bone morphogenetic protein receptor type 2)
- BPTF (bromodomain PHD finger transcription factor)
- IFI16 (interferon gamma inducible protein 16)
- DGKG (diacylglycerol kinase gamma)
- S100A4 (S100 calcium binding protein A4)
- TUBB4B (tubulin beta 4B class IVb)
- PBX3 (PBX homeobox 3)
- SMC4 (structural maintenance of chromosomes 4)
- TPM4 (tropomyosin 4)
- BSG (basigin (Ok blood group))
- NUCKS1 (nuclear casein kinase and cyclin dependent kinase substrate 1)
- SP100 (SP100 nuclear body protein)
- CDK6 (cyclin dependent kinase 6)
- SLC39A11 (solute carrier family 39 member 11)
- TPT1 (tumor protein, translationally-controlled 1)
- IFITM3 (interferon induced transmembrane protein 3)
- PLXNA2 (plexin A2)
- IMMP2L (inner mitochondrial membrane peptidase subunit 2)
- KPNB1 (karyopherin subunit beta 1)
- ZNFX1 (zinc finger NFX1-type containing 1)
- GNAS (GNAS complex locus)
- EGFR (epidermal growth factor receptor)
- DCLK2 (doublecortin like kinase 2)
- ASH1L (ASH1 like histone lysine methyltransferase)
- TEAD1 (TEA domain transcription factor 1)
- TPM1 (tropomyosin 1)
- WWTR1 (WW domain containing transcription regulator 1)
- SEMA5A (semaphorin 5A)
- IFI6 (interferon alpha inducible protein 6)
- CKAP4 (cytoskeleton associated protein 4)
